Organism: Mus musculus
Source: Enrichr library Gene Perturbations from GEO
Set type: genes differentially expressed after knockdown, knockout, mutation or overexpression of the named gene
Resource: http://www.ncbi.nlm.nih.gov/geo/

Up-regulated or higher (410):
Psma4, LOC100504949, Dnaja1, Ssr3, Acsbg1, Rnd2, Rps27a, Ybx1, Gamt, Itm2c, Rpl37a, Gpc1, Nptn, Cyfip2, Ptp4a2, Mfge8, Grm4, Atp1a1, Fam171b, Pde1b, Rpn1, Eif4a2, Sumo1, Atp6v0d1, Ndufa9,
Dlx1, Ttyh1, Cox6a1, Gpr162, Taf9-ps, Gm8203, Tox3, Ttyh3, Gdi2, Atp5pf, Rpl36a, Rps26, Fth1, Fgfbp3, Uqcc2, Pgk1, Cryba1, Snrpg, Lcat, Cspg5, Ctbp1, Uqcr11, Cox5a, Gm4076, Gm3150,
Atp5f1b, Abca1, Ephb1, Ca2, Abhd12, H19, 2310022B05Rik, Gnai2, Hmgn1, Rps29, Ptges3, Ampd3, Cct7, Prdx5, Slc22a23, Rcn2, Morf4l1-ps1, Ndufb11, Sfr1, Golm1, Ubqln2, Pdcd4, Fstl1, Rpl34, Ndufa2,
Gpm6a, Eif3i, Ldlrad3, Klhl7, Morf4l1, Psma2, Kcnh2, Prkaca, Rpl13, Ndufa13, Hspe1, Fbxo2, Igdcc4, Ptma, Snrpe, Fyn, Ywhaz, Rpl38, Ppm1g, Adgrb1, Galnt2, Fmnl2, Tbca, Kcnj10, Cacng4,
Ndufb5, Vcp, Atp5mk, Rab5a, Calr, Gm11847, Srsf9, Tomm6, Tspan7, Ccnd2, Dlx2, Paip2, Igfbp5, Sptan1, Acat1, Cadm1, Sesn3, Bcan, Rab11a, Morf4l2, Nme1, Tnc, RAB1, Tox2, Dhx15,
Gnb2, Msi1, Snrpd2, Basp1, Idh3g, Hnrnph2, Elovl5, Rps17, Gm11627, Ampd2, Cox6b1, Dnajc9, Maged2, Syt11, Igf2, Capza1, Rpl27a, Hsf4, Nherf1, Ghitm, H2az1, Cacybp, Slc48a1, Hspb6, Hnrnpu,
Pfn2, Rps21, Pdha1, Pcbp1, Trim28, Psmb5, Tma7, Mest, Rrm2, Nsfl1c, Slc38a3, Gm6788, Ehmt2, Rlbp1, Uqcrfs1, Sem1, Gm19579, Fat1, Rpl37rt, Cdh11, Nrep, Arfip1, Pcna, GM19420, Atp6v0c,
Dbp, Islr, Pls3, Rap1gap, Glul, Rad21, Rpsa, Ap3s1, Nes, Coro2b, Calm1, Efhd1, Ran, Septin7, Rps10, Rps8, Gpr17, Cdk2ap1, H2bc4, Notch3, Gdpd2, Rtn2, Psmb7, Atp5me, Atp5mf,
Cyp46a1, Hnrnpk, Gsn, Apoe, Ywhaq, Reln, Lrrc58, Cfap36, Fzd9, Tmco1, Dynlt1a, Ube2h, Fasn, Rpl36, Clu, Cct2, Tubb2b, Kpna2, Mcm2, Psma5, Slc20a1, Abhd8, Ube2d2a, Sox3, Hadhb,
Ranbp1, Pmp22, Rtraf, Psmb4, LOC100503055, Rpl22, Adgrb2, Ccnd1, Nutf2, H2ax, Cat, Plagl1, Tacc2, Aplp1, Rplp2, Insm1, Chtop, Gm8225, Hnrnpab, Rnf145, Zfta, Rplp1, Dpysl2, Hspd1, Adgrg1,
Dlk1, Atp6v0e, Slc25a4, Cdh2, Cox8a, Ctnnb1, Tubb5, Hmgb3, AY036118, Smim48, Miat, Nme2, Mtch1, Tspan14, Pcyox1, Me1, Prdx1, Stt3b, Nudt3, Gm13430, Atp5pb, Cul7, Ndufv2, Fzd2, Sumo2,
Pak3, Cbfb, Notch1, Arl2bp, Nt5dc2, Foxg1, Acat2, Ddr1, Gm13363, Tvp23b, Ccdc136, Rtn3, Tuba1a, Cdk1, Saraf, Psmb3, Nedd4, Nsmce4a, Rpl35, Pnrc2, Psmc3, Abhd3, Uqcrh, Mdh2, Sub1,
Zfp423, Rpl32, Acsl6, Mn1, Hspa8, Rps27l, Mff, Sfrp2, Pgam1, Cdk4, Id4, Nnat, Fabp5, H3f5, Rps7, Ldb1, Anxa5, Hsp90b1, S100a16, Matr3, Sox2, Gm6402, Hmgcs1, Ppia, Idh2,
Midn, Oaz1, Cbx6, Gm14419, Calm2, Ctnnd2, Golga7, Wsb1, Eif4g2, Dll3, Ugt1a10, Hes6, GM19558, GM20253, Rps13, Ckb, Hsbp1, Sfrp1, Acaa2, Cox7a2, Akr1a1, Emc3, Prex1, Btf3, Anp32b,
Vdac2, Ndrg4, Mat2a, Ubl3, Cd9, Pdgfrb, Cdkn1c, Sar1b, Gm12508, Hmgn2-ps1, Rheb, H3f3a, Atp5pd, Thbs3, Olig1, Nup93, Vbp1, Odc1, Psd2, Hmgn3, Sfxn5, Plin2, Ranbp9, Ftl1, Ywhae,
Cops9, Itgb5, Arf4, Id3, Tjp1, Rpl11, Ndfip1, Rpl27, Qki, Rpl24, Meg3, Sdhc, Hnrnpa2b1, Mrfap1, Kcne5, Rpl35a, Mettl9, Lratd1, Amfr, Ptn, Fndc3c1, Wnt7b, Ubc, Rbbp7, Ptprz1,
Ccnd3, Psat1, H2ac23, Ndufc1, Ndufb7, Srsf5, Cdc42se2, Pik3r3, Rps24, GM3601

Down-regulated or lower (190):
Ifitm3, Tsc22d4, Scpep1, Entpd2, Serpinh1, Lgmn, Aldh1a1, Atp1b2, Pcdhga10, Ctsb, Eef1a1, Cd109, Gm5805, Cntn1, Serpine2, Ncald, C4b, Elobl, Psap, Hcfc1r1, Kctd17, Hopx, Egr1, Gfap, Tmem176b,
Agt, Rps27rt, Cpe, Abhd4, Ifi27, Itga6, Tmsb10, Tmsb4x, Rpl10, Pkm, Selenop, Ppme1, Ednrb, Ier2, Ca14, Rpl39-ps1, Tmem50a, Cryab, Gja1, Myl6, Slc3a2, Rpl17-ps10, Sdc4, Mif, Reep5,
LHFP, Junb, Igsf11, Tspan4, Slc5a3, Csrp1, Ndrg2, Cyb5a, Serpina3n, Cd81, Slc38a1, Plat, Cadm4, Rpl17-ps9, Gpx1, Arhgef26, Mmd2, Atp5f1d, Tsc22d1, Skap2, Dhrs1, Myadm, Scd2, Pygb, Oat,
Arhgef4, Rps23, S100a11, Cst3, Eno1b, Npdc1, Pxdn, Gm2a, Klhl25, Rpl3, Tnfrsf21, Mgst1, Lamp2, Rpl23a, Sfxn1, Sparcl1, Map1lc3a, Slc6a9, Mrps6, Pea15a, Fez1, C1ql1, Ank, Rpl13a, Atp1a2,
Ywhah, Slc6a8, Mycn, Emp2, AU020206, Mxra8, Mlc1, Ldhb, Actg1, Selenow, Grina, Rpl4, Rhob, S1pr3, Tril, Slc25a23, Laptm4a, Kcna6, Bsg, Uba52, Gapdh, Glud1, Ndufv3, Npc2, Fam234a,
Cfl1, Ptms, Ndufa1, Myo10, Cotl1, Zfp36, Gpx4, Gpi1, Mt2, Phgdh, Rpl41, Msrb1, Scrg1, Capns1, Mgll, Pfn1, Prdx6, Ntsr2, Gm12481, Pebp1, Zfp36l1, Actb, Itm2b, Rps16-ps2, Tpt1,
Aqp4, Timp3, S100a10, Padi2, Fabp7, Ldha, Rps6-ps4, BC094435, Id1, Rpl18a, Aldoc, Aco2, Plod1, Rpl7a, Tst, A2m, Pla2g7, Fos, Tuba1b, Slc16a1, Eef2, Mt3, Gm10293, Grn, Fxyd1,
Cnn3, Sparc, Lamp1, Pcolce2, Lxn, Nbl1, Rps14, Plce1, Gm5526, Gpm6b, Metrn, Mt1, Jun, Rgma, Plekhb1

Gene list: Plagl2 OE mouse GSE21143 sample 2546
Study: GSE21143
